Organism: Homo sapiens
Source: Harmonizome dataset CM4AI KOLF21J CRISPRi Gene Perturbation Atlas
Set type: gene perturbation
Association: gene-gene perturbation associations by differential expression of gene A following perturbation of gene B
Measurement: gene expression by RNA-seq

Increased expression (189):
NPM1, PAX2, PLCH1, PLCH2, XCL2, TNFSF13, GYPB, PBOV1, SHCBP1L, SPICE1, CASP9, GPR52, OR52H1, CD19, TEX13B, FGL1, DNASE1L2, FOXA2, ADGRG4, REN, PTGFR, C3orf22, CYP7A1, SPACA7, NMUR2,
SLC10A5, CCDC83, CYP17A1, FAM81B, TPH1, CRYAA, C21orf140, MS4A15, EDDM3A, OR52B6, ANKK1, NUDCD2, NPIPA3, NAA11, KRT72, DSPP, PRRT1B, CCN5, PLAAT4, ALPG, VSIR, PHF24, ARX, GBP6, TAF9B,
PLAAT2, ACOD1, GNG5B, H2BC12L, SMIM31, CLEC20A, UBE2L5, SEPTIN12, CFAP107, DYNLT4, CEACAM5, ASB9, BDKRB1, TRIM63, PTPRC, SECTM1, IL12RB1, FPR1, AGTR1, KLRC3, LRRD1, AMBN, EEF2K, LTK, FGFBP1,
TACR2, CELA2A, GJD4, SPDYE16, TLR4, NPIPB9, CARD18, ART1, OR52K1, PCDHGA4, DRD1, CYP4F22, TMEM65, PTF1A, ADAMDEC1, EFCAB3, GPR149, NXNL1, ACCSL, OXGR1, BRDT, GNA15, SLC25A52, APBA1, SMIM22,
KCNN4, HELT, OR52N4, ZNF831, C22orf31, WNT2, WNT10B, IL27, IL26, HMGB4, OR5B2, PRSS38, VAV1, KCNV1, TBX1, MAD2L2, KLK12, KLK15, RGCC, IL12A, FIGLA, NR2E1, R3HCC1L, CHRM4, MMRN1,
NEUROD4, CGA, SPNS3, SYTL4, ICAM5, OR51Q1, NLRP11, TMPRSS15, SULT1C3, ANGPTL3, NLRP3, AREG, AOC1, ALOX5AP, C9orf50, DCAF8L2, ASCL5, DNAJB6, CMPK2, OR4M2, SERPINC1, DEFB123, CYB561A3, CSDC2, SH2D4B,
GFRA3, DIO1, UBXN10, TDRP, SLC25A12, CDK17, HPS3, SFR1, GTPBP1, TSSK6, INTS7, ZNF691, FBXO3, RPL12, COA6, RPS24, VMO1, IFIT1B, PLPP5, KLHL11, TTC24, PDCD7, ENY2, KRT15, LRRC66,
CYP2U1, PI4KB, LMO7, LZTFL1, RPL4, TENT4B, ZNF680, FAM110D, STAC, TMEM268, MRPS18C, MATN4, YEATS2, EIF4EBP3

Decreased expression (88):
- H3C14 (H3 clustered histone 14)
- FAM167B (family with sequence similarity 167 member B)
- LILRB3 (leukocyte immunoglobulin like receptor B3)
- SLC30A8 (solute carrier family 30 member 8)
- GCKR (glucokinase regulator)
- HAS3 (hyaluronan synthase 3)
- RDH5 (retinol dehydrogenase 5)
- LCN12 (lipocalin 12)
- OCSTAMP (osteoclast stimulatory transmembrane protein)
- LGALS1 (galectin 1)
- RBP2 (retinol binding protein 2)
- GLB1L (galactosidase beta 1 like)
- SPDYE2B (speedy/RINGO cell cycle regulator family member E2B)
- POLA2 (DNA polymerase alpha 2, accessory subunit)
- GPR75 (G protein-coupled receptor 75)
- P2RY2 (purinergic receptor P2Y2)
- GARIN6 (golgi associated RAB2 interactor family member 6)
- TENT5C (terminal nucleotidyltransferase 5C)
- IRAG2 (inositol 1,4,5-triphosphate receptor associated 2)
- EIF2S3B (eukaryotic translation initiation factor 2 subunit gamma B)
- SCAMP4 (secretory carrier membrane protein 4)
- OR52E5 (olfactory receptor family 52 subfamily E member 5)
- RFXANK (regulatory factor X associated ankyrin containing protein)
- RNF113B (ring finger protein 113B)
- OVOL3 (ovo like zinc finger 3)
- DNASE2B (deoxyribonuclease 2 beta)
- ERVFRD-1 (endogenous retrovirus group FRD member 1, envelope)
- ZNF280C (zinc finger protein 280C)
- ZNF534 (zinc finger protein 534)
- KCNC2 (potassium voltage-gated channel subfamily C member 2)
- SPTBN5 (spectrin beta, non-erythrocytic 5)
- CFAP47 (cilia and flagella associated protein 47)
- CRYBB3 (crystallin beta B3)
- IRGM (immunity related GTPase M)
- NIM1K (NIM1 serine/threonine protein kinase)
- SMYD1 (SET and MYND domain containing 1)
- INHA (inhibin subunit alpha)
- ALOXE3 (arachidonate epidermal lipoxygenase 3)
- FOXH1 (forkhead box H1)
- MORN5 (MORN repeat containing 5)
- SKP2 (S-phase kinase associated protein 2)
- IER5L (immediate early response 5 like)
- ZBTB7C (zinc finger and BTB domain containing 7C)
- H4C12 (H4 clustered histone 12)
- CCDC178 (coiled-coil domain containing 178)
- CRHR2 (corticotropin releasing hormone receptor 2)
- COL4A2 (collagen type IV alpha 2 chain)
- MTMR12 (myotubularin related protein 12)
- SLC33A1 (solute carrier family 33 member 1)
- N4BP2L1 (NEDD4 binding protein 2 like 1)
- BMX (BMX non-receptor tyrosine kinase)
- MZB1 (marginal zone B and B1 cell specific protein)
- CD86 (CD86 molecule)
- CFP (complement factor properdin)
- NOTCH2 (notch receptor 2)
- ACY1 (aminoacylase 1)
- BST2 (bone marrow stromal cell antigen 2)
- C10orf105 (chromosome 10 open reading frame 105)
- DAGLB (diacylglycerol lipase beta)
- RAPH1 (Ras association (RalGDS/AF-6) and pleckstrin homology domains 1)
- SVIL (supervillin)
- MAPRE3 (microtubule associated protein RP/EB family member 3)
- ANXA5 (annexin A5)
- OSGEP (O-sialoglycoprotein endopeptidase)
- MYZAP (myocardial zonula adherens protein)
- ZNF277 (zinc finger protein 277)
- BAAT (bile acid-CoA:amino acid N-acyltransferase)
- TMEM33 (transmembrane protein 33)
- ADIPOR2 (adiponectin receptor 2)
- TAF3 (TATA-box binding protein associated factor 3)
- FSCN3 (fascin actin-bundling protein 3)
- POLR1D (RNA polymerase I and III subunit D)
- CDK7 (cyclin dependent kinase 7)
- CAPN11 (calpain 11)
- PLA2G2C (phospholipase A2 group IIC)
- SLC39A4 (solute carrier family 39 member 4)
- GUCY1A2 (guanylate cyclase 1 soluble subunit alpha 2)
- SPR (sepiapterin reductase)
- BEND6 (BEN domain containing 6)
- UBE2R2 (ubiquitin conjugating enzyme E2 R2)
- ADPRH (ADP-ribosylarginine hydrolase)
- STX18 (syntaxin 18)
- TRPV1 (transient receptor potential cation channel subfamily V member 1)
- CINP (cyclin dependent kinase 2 interacting protein)
- MREG (melanoregulin)
- ZNF280B (zinc finger protein 280B)
- UPK3BL1 (uroplakin 3B like 1)
- SMIM41 (small integral membrane protein 41)

Set: FGFRL1
fibroblast growth factor receptor-like 1. The protein encoded by this gene is a member of the fibroblast growth factor receptor (FGFR) family, where amino acid sequence is highly conserved between members and throughout evolution. FGFR family members differ from one another in their ligand affinities and tissue distribution. A full-length representative protein would consist of an extracellular region, composed of three immunoglobulin-like domains, a single hydrophobic membrane-spanning segment and a cytoplasmic tyrosine kinase domain. The extracellular portion of the protein interacts with fibroblast growth factors, setting in motion a cascade of downstream signals, ultimately influencing mitogenesis and differentiation. A marked difference between this gene product and the other family members is its lack of a cytoplasmic tyrosine kinase domain. The result is a transmembrane receptor that could interact with other family members and potentially inhibit signaling. Multiple alternatively spliced transcript variants encoding the same isoform have been found for this gene. [provided by RefSeq, Jul 2008] (NCBI Entrez Gene Database, 53834)
